# Gefitinib_SNU-423

Organism: Homo sapiens
Source: Harmonizome dataset Tahoe Therapeutics Tahoe 100M Perturbation Atlas
Set type: drug perturbation
Association: gene-drug perturbation associations by differential expression of gene following drug perturbation
Measurement: gene expression by RNA-seq

Gefitinib perturbation in SNU-423 cell line (Tahoe Therapeutics)

Increased expression (100):
SOD2 HSP90AB1 MYH9 OGA EEF2 FN1 NAV2 ARRDC3 ANLN UGCG USP9X TENT5A AFDN CENPF RB1CC1 MSN HUWE1 SDC4 MKI67 PABPC1 MXI1 CDK19 UBA6 HIF1A TOP2A
NPM1 FLNB ATP13A3 IGFN1 CKAP5 APP ELL2 KIF4A ITGB1 PRELID2 FNIP1 RBM39 DIAPH3 SPARC NAMPT ESYT2 SPAG9 DCBLD2 PDE10A ECPAS FMNL2 RICTOR GSK3B JMJD1C OSBPL8
IGF2BP3 PPARD OPTN KIF13A FHIP1A YEATS2 IL1RAP LPP RLIM DST SYNCRIP PCBP2 EIF4G2 AKT3 TTK P4HA1 MBNL1 PICALM KLF6 UBR2 PTBP3 NF1 ZNF292 EEF1A1 NONO
SERINC1 GAS2L3 ABTB3 HELZ PHLDB2 SBF2 IGF2R LAMP2 NCOA3 TPX2 BBX NCKAP1 PHIP SMC4 DSCAM MIS18BP1 SYNE2 AKAP13 CSDE1 ADM YWHAG NT5C2 TRAM2 EIF4B ARL6IP1

Decreased expression (100):
- VIM (vimentin)
- HLA-B (major histocompatibility complex, class I, B)
- GAPDH (glyceraldehyde-3-phosphate dehydrogenase)
- TMSB10 (thymosin beta 10)
- HSP90B1 (heat shock protein 90 beta family member 1)
- FTL (ferritin light chain)
- IER3 (immediate early response 3)
- HSPA5 (heat shock protein family A (Hsp70) member 5)
- RPS6 (ribosomal protein S6)
- IQCJ-SCHIP1 (IQCJ-SCHIP1 readthrough)
- MARCKS (myristoylated alanine rich protein kinase C substrate)
- FRMD4A (FERM domain containing 4A)
- CALR (calreticulin)
- RPL35A (ribosomal protein L35a)
- RPS8 (ribosomal protein S8)
- TPT1 (tumor protein, translationally-controlled 1)
- VCL (vinculin)
- RPL23 (ribosomal protein L23)
- RPL37A (ribosomal protein L37a)
- RPS12 (ribosomal protein S12)
- MT2A (metallothionein 2A)
- HLA-A (major histocompatibility complex, class I, A)
- RPLP2 (ribosomal protein lateral stalk subunit P2)
- RPLP1 (ribosomal protein lateral stalk subunit P1)
- HMGA2 (high mobility group AT-hook 2)
- RPL9 (ribosomal protein L9)
- IFITM3 (interferon induced transmembrane protein 3)
- IGFBP3 (insulin like growth factor binding protein 3)
- P4HB (prolyl 4-hydroxylase subunit beta)
- GLIS3 (GLIS family zinc finger 3)
- CDH13 (cadherin 13)
- B2M (beta-2-microglobulin)
- ENO1 (enolase 1)
- TGFBI (transforming growth factor beta induced)
- RPS24 (ribosomal protein S24)
- S100A9 (S100 calcium binding protein A9)
- EGFR (epidermal growth factor receptor)
- RPS3 (ribosomal protein S3)
- FTH1 (ferritin heavy chain 1)
- TPM4 (tropomyosin 4)
- IFI6 (interferon alpha inducible protein 6)
- CTSD (cathepsin D)
- KCNMA1 (potassium calcium-activated channel subfamily M alpha 1)
- PAPPA (pappalysin 1)
- RPS25 (ribosomal protein S25)
- RPS19 (ribosomal protein S19)
- IFIT2 (interferon induced protein with tetratricopeptide repeats 2)
- TANC2 (tetratricopeptide repeat, ankyrin repeat and coiled-coil containing 2)
- RPL12 (ribosomal protein L12)
- RPS23 (ribosomal protein S23)
- WSB1 (WD repeat and SOCS box containing 1)
- RPL36 (ribosomal protein L36)
- SQSTM1 (sequestosome 1)
- RPL31 (ribosomal protein L31)
- RPL36A (ribosomal protein L36a)
- RPS10 (ribosomal protein S10)
- RPL5 (ribosomal protein L5)
- ISG15 (ISG15 ubiquitin like modifier)
- RIGI (RNA sensor RIG-I)
- C3 (complement C3)
- ZHX2 (zinc fingers and homeoboxes 2)
- RPL39 (ribosomal protein L39)
- RPS14 (ribosomal protein S14)
- RPL35 (ribosomal protein L35)
- RPS13 (ribosomal protein S13)
- IFITM1 (interferon induced transmembrane protein 1)
- COL5A1 (collagen type V alpha 1 chain)
- NAV1 (neuron navigator 1)
- RPL19 (ribosomal protein L19)
- P4HA2 (prolyl 4-hydroxylase subunit alpha 2)
- PGK1 (phosphoglycerate kinase 1)
- RACK1 (receptor for activated C kinase 1)
- GRIN2A (glutamate ionotropic receptor NMDA type subunit 2A)
- DIAPH2 (diaphanous related formin 2)
- GNAS (GNAS complex locus)
- PTPRK (protein tyrosine phosphatase receptor type K)
- TPM1 (tropomyosin 1)
- ENO2 (enolase 2)
- GBE1 (1,4-alpha-glucan branching enzyme 1)
- INTS6 (integrator complex subunit 6)
- BNIP3 (BCL2 interacting protein 3)
- LOC112694756 (uncharaterized LOC112694756)
- RPS20 (ribosomal protein S20)
- RPS21 (ribosomal protein S21)
- EXT1 (exostosin glycosyltransferase 1)
- IL6 (interleukin 6)
- KYNU (kynureninase)
- RPL37 (ribosomal protein L37)
- CD44 (CD44 molecule (IN blood group))
- RPL32 (ribosomal protein L32)
- IGFBP7 (insulin like growth factor binding protein 7)
- WTAP (WT1 associated protein)
- TFPI (tissue factor pathway inhibitor)
- RPS17 (ribosomal protein S17)
- PMP22 (peripheral myelin protein 22)
- RPL28 (ribosomal protein L28)
- SLC38A1 (solute carrier family 38 member 1)
- RPL26 (ribosomal protein L26)
- SFRP1 (secreted frizzled related protein 1)
- RPS27 (ribosomal protein S27)
